Organism: Homo sapiens
Source: CM4AI KOLF21J CRISPRi Gene Perturbation Atlas, Harmonizome

Up-regulated genes (294):
ABHD14A ACOT12 ACP4 ACTG2 ADAMTS5 ADGRE3 ADH5 AIFM1 ALX3 AMBP AMN ANPEP APBB1 APOM AQP1 ARHGAP32 ARHGEF38 ASPM ATOH1 ATOSB ATP12A ATP5PB B3GNT3 BANK1 BCL2L11
BEST2 BRIX1 BSN BTN3A3 C13orf46 C18orf32 C2 C5AR1 CA7 CACNA1G CACNG2 CAMK1G CAPN13 CAPN15 CASP5 CCDC196 CCDC60 CCDC68 CCDC83 CCN1 CCNB2 CD163L1 CD248 CDC42EP5 CDC50B
CENPF CFAP44 CFAP52 CLCNKA CLEC4C CLU CNGB3 CNR2 COL28A1 COL9A2 COMMD3 CRACDL CTXN2 CYBB CYC1 CYP27B1 DEFB135 DHH DMD DPYSL4 DSG1 DYDC2 EFCAB5 EIF5A2 ELMOD1
ENOX1 ENTHD1 ENTPD2 ENTPD3 EPHA5 EPHX3 EVA1A F13A1 FAM216B FAM86B1 FASTK FBXL22 FDXACB1 FJX1 FLRT3 FMO1 FNDC7 FRK FSCN3 FZD1 G0S2 GBX1 GCNT7 GFI1B GGACT
GGN GIP GLB1L GLT1D1 GNA11 GP1BA GPAA1 GPR20 GPRC5A GPRIN1 H1-0 H2BC1 H2BC8 H3-3B HCN2 HDAC1 HES4 HFE HHAT HSD11B1 HTR3A IL17RC IL6 IL6R IQUB
IRX1 ITGB3 JPH2 KCNA1 KCND1 KCNK9 KCNMB3 KCNMB4 KCNS1 KIDINS220 KLHDC8B KLK5 KLLN KPNA3 KPNA7 LCP2 LEFTY1 LIG4 LIME1 LIMS2 LPIN3 LRP2BP LRRC19 LTBP2 LYSMD2
MANSC4 MAPK11 MAPK8IP2 MARCHF9 MARCOL MATCAP1 MEGF9 METRNL MEX3B MICAL2 MPL MRGBP MRGPRF MRM3 MSC MSMP MTTP MUC3A MYH3 MYL3 MYL7 MYO7A NDC80 NDNF NEMF
NFILZ NLRP8 NOXA1 NPM2 NXPH3 OGFOD2 OR2A5 OSGEPL1 OSR2 PADI4 PALM2AKAP2 PANK4 PCDHA4 PCDHGA6 PDE11A PELP1 PKHD1L1 PLCZ1 PMP22 PNMT POLR3F PPP1R17 PPP1R3C PPP2R2C PROCR
PRRT1B PRSS36 PSD PTGDS PTGES3 PTPRB PTPRH PTPRN RAG1 RASL11A RB1CC1 RBBP9 RBM24 RENBP REXO5 RFPL2 RNF207 ROCK1 RTBDN RUNX3 SACK1A SACK1D SATL1 SCAND3 SCN4A
SDR42E2 SEMA3C SERTM1 SHE SLC24A5 SLC35C1 SLC35F4 SLC39A12 SLCO2A1 SLITRK3 SMTNL1 SMTNL2 SNTN SPAM1 SPATA31A6 SPDYE6 STAB2 STKLD1 SUPT7L TAC1 TACSTD2 TEDC1 TEF TEX12 TGFB1I1
THBS3 TINCR TLL1 TLR3 TMBIM1 TMEM200B TMEM240 TMEM61 TMEM79 TNFRSF9 TNS2 TP73 TRAM1L1 TSC22D4 TTLL9 TUBA3D UGT3A1 UNC93A VEGFD VIPR1 VPS4A WASHC1 WIF1 WNK4 WNT3A
XPNPEP2 ZBTB12 ZCCHC12 ZEB2 ZFP28 ZFYVE16 ZNF184 ZNF233 ZNF30 ZNF454 ZNF469 ZNF470 ZNF547 ZNF648 ZNF691 ZNF70 ZNF750 ZNF853 ZNG1E

Silenced gene: ANKRA2
